# NFE2L2 KO MOUSE GSE8969 CREEDSID GENE 2190 DOWN

Organism: Mus musculus (genes given as human orthologs)
Source: ChEA3 benchmark signatures
Content: genes that go down after a single transcription factor is knocked out, knocked down or overexpressed (GEO study)

Genes (233):
CLU, NRN1, C2, COX7A2, RBP1, HPX, HSPA1B, AGXT, EGR1, FTCD, RETSAT, ELOVL2, COX6B1, B2M, NDUFA1, ASS1, ACADVL, FGA, GNMT, RPS27L, UQCRH, CFI, SUOX, MALAT1, GOT1,
APOF, PGLYRP2, MBL2, IL5, PEBP1, NDUFC1, ABCD3, RNF125, FGG, APOA2, CTSL, ACTG1, RPS26, SERPING1, CP, CYP7A1, HSD17B6, SDC1, SDS, COX5B, FN1, CBS, LPCAT3, SC5D, SLC38A4,
HAL, EBP, TMSB4X, ERO1A, GLS2, FGL1, HP, RETREG1, CD74, PLIN2, PLG, IGFBP1, ITIH2, ALDOB, RPL37A, APOC1, SULT1A1, PROC, GADD45G, HHEX, HACL1, NDUFA5, KNG1, CHKA, FGB,
TMEM256, ETFB, TTC36, APOC4, ABCA3, NDUFA7, RPL36A, RPS15A, COX6C, LAP3, RPS21, CROT, KXD1, ADH1A, COX4I1, APOH, PAH, NDUFB7, NDUFA3, DBI, GRN, HMGCS2, RBP4, UQCRB, RPS2,
APOB, AADAC, COX5A, SULT1D1P, SQSTM1, PCK1, FBP1, DECR1, MPC2, H2BC4, CELA1, C3, TTPA, HGFAC, HSD17B13, ATP5MF, HADHA, PPA1, AASS, ATP5PD, GAPDH, APOM, ITIH3, CHCHD10, AHSG,
RPL38, APOE, HADH, PTPMT1, PHLDA1, FOXQ1, NDUFA13, HSPE1, GABARAPL1, APOA1, F2, SLC3A1, HAMP, CTH, NCKAP1, CTSB, RNF145, NACA, AFM, NDUFV3, HRG, ECH1, AGT, MPEG1, HSD3B7,
PHYH, RPL9, RPL36, LGALS9, UQCR11, NNMT, UQCRFS1, RPS29, ATP5F1E, HSD11B1, APOC2, PSMA5, C6, RPS28, ATP5F1B, NDUFB4, ASL, RNASE4, MAT1A, MAOB, RPL39, HSPD1, NDUFA2, GPX1, FADS1,
POR, NDUFS6, ACSL5, LCAT, RPL35A, ETFA, EHHADH, TFF3, F5, RCL1, NDUFB9, RPLP2, ACTB, SERF2, CYP39A1, RPL41, ID2, LPL, VAMP8, SERPINF2, MT1A, RPL11, UOX, BHMT, ITIH4,
SERPINA6, IFITM2, DDT, VTN, SDC4, INMT, CYC1, AHCY, MSRB1, TPT1, FADS2, PSMB7, IGFBP2, GC, NDUFS5, GCKR, PON1, GLDC, CPS1, APCS, GJB1, PZP, MT2A, ANGPTL3, CHCHD2,
RPL19, ALDH1B1, HPD, ALDH9A1, DHCR24, SERPIND1, PSAP, ANG
